Organism: Homo sapiens
Source: Harmonizome dataset Carcinogenome Chemical Perturbation Carcinogenicity Signatures
Set type: small molecule perturbation
Association: gene-small molecule perturbation associations by differential expression of gene following small molecule perturbation
Measurement: gene expression by L1000 assay

Increased expression (10):
- LAGE3 (L antigen family member 3)
- NOTCH1 (notch receptor 1)
- P4HA2 (prolyl 4-hydroxylase subunit alpha 2)
- CHAC1 (ChaC glutathione specific gamma-glutamylcyclotransferase 1)
- FIS1 (fission, mitochondrial 1)
- SMU1 (SMU1 DNA replication regulator and spliceosomal factor)
- ZMIZ1 (zinc finger MIZ-type containing 1)
- TENT4A (terminal nucleotidyltransferase 4A)
- CERK (ceramide kinase)
- MEF2C (myocyte enhancer factor 2C)

Decreased expression (14):
TM9SF3 TARBP1 DERA HMG20B GDF15 LYPLA1 PPP2R5E C2CD5 ARID4B NGRN MSMO1 MT2A HS2ST1 ACAA1

Gene list: CRCGN017_MCF10A.WT.HP_24H:B06
DMSO perturbation at 24 h in MCF10A.WT.HP (Carcinogenome)
